Gene list: GPR137
Species: Homo sapiens
Database: Harmonizome dataset CM4AI KOLF21J CRISPRi Gene Perturbation Atlas
Description: G protein-coupled receptor 137.  (NCBI Entrez Gene Database, 56834)
Set type: gene perturbation
Association: gene-gene perturbation associations by differential expression of gene A following perturbation of gene B
Measurement: gene expression by RNA-seq

Increased expression (207):
SLC6A19, FETUB, OLIG2, GABRA6, TAS2R1, PBOV1, GPR26, SPRR1B, ADGB, GJB4, SH2D6, SIRPB2, SLC6A4, FBXL8, KNG1, TMEM176A, RAX, SLC35G3, GLYAT, KRT23, STRA8, ANKRD10, CPLX4, KCNU1, CFAP54,
BOLA2, ANKRD30A, NPC1L1, IRX6, CD109, TAS2R13, NAA11, MUC22, BIRC3, MOGAT3, PRSS36, TRIM42, GMNC, ADAT3, NPIPA7, NPIPA8, ASCL2, GNG14, STING1, ALDOB, ROPN1B, CAPN9, CEACAM8, SMPX, SLC25A2,
TREX2, ANGPTL8, TTLL13, CBLIF, C17orf113, EZHIP, STPG3, TMEM270, CBY2, H2BC3, SPATA46, CABCOCO1, TTR, C10orf53, COXFA4L2, ZSWIM2, IRF5, GGT5, MTNR1B, BPIFA2, FRMD7, FAM153A, CD79A, SH3TC1, KCNT1,
FCMR, IMPG1, GATA1, FRK, TAS1R2, STARD6, SAA1, SLC12A3, GPR75, CCL17, SIAH3, HSPA1L, PCDHAC2, B4GALNT2, B4GALNT1, KLHL1, PRH2, SYNE3, GPR12, SOSTDC1, A3GALT2, PCDHGB4, VAX2, WFDC6, GOLGA6D,
WFDC9, TRIM55, MAB21L1, VWA7, ISL1, KLK11, SERINC4, FSHR, CHRNA6, UTS2R, EMX2, HAVCR1, TMEM207, HMGCS2, C10orf120, STARD3NL, PPY, LRRN4, GRAP2, EOMES, GRAPL, DRC7, HTR4, ALLC, SLC17A6,
GOLGA8M, PDK4, SPDYE2B, APOL6, LRRC74B, ZNF534, PSG5, DCT, LEUTX, OR2T12, DNAJC22, ABCA13, CITED1, FUT6, CCDC81, ZC3H11C, RHCE, SREBF1, KLHL42, IFT88, FBXO31, ABCB8, ATIC, RAC1, CKM,
NUDT14, NCLN, PRXL2C, CTXN1, CCN3, IGF1, AKNAD1, KLRF1, GTF2IRD2B, DUSP15, AASS, CA11, P3H1, COX5A, TOP1MT, DNAH8, H4C12, TRPS1, GNG7, GYG1, PRSS54, SPAG7, SLC22A1, BAZ2A, ZSCAN1,
B4GALNT3, MICA, NOL10, ADCY1, GRHL1, EIF3I, PCDH20, RNF41, SSR2, GALNT11, FN3KRP, FBN3, TIAL1, ALDH4A1, LYPLAL1, DRG1, ZDHHC1, ANKRD63, CHD5, EVC, OCIAD2, BECN1, NDUFV1, PTGR1, EIF3E,
CKB, DAGLB, TEX30, NOVA2, SLC2A13, ARHGAP15, CCDC43

Decreased expression (104):
ACAN HNRNPU CHID1 OAS3 JAKMIP1 KCNRG TFAP2E ADAMTS14 NBPF8 FRS3 ZCCHC18 VSIG1 ORC6 THSD7B SQOR KIAA2012 CLCN1 PRR22 RHOJ DCST2 SMTNL1 DNAAF1 TRPC7 DAO ADH1A
DSG1 CLDN5 CATSPERT OVOL3 C1QTNF1 CHRND NEK11 SLC25A45 PAX6 LOC114841035 SPATA9 UBQLNL FNDC8 GABRD MOG CTAGE9 LHX2 ITGB7 FANK1 SVOP CSTA ORM2 ABCF1 DAND5 ASB2
TRPC1 COL4A4 ABCG2 ELMOD1 GPR155 DYRK1A PTPN3 G6PC3 PON3 CDK18 TGDS GOLGA1 XXYLT1 SAMD4B TBC1D12 CGREF1 SOX6 TUT7 PANK2 ENKUR B4GALT2 PER3 ABCB6 TOB1 EZR
NPFFR2 SLC8A2 CPLX1 BLTP3B SLC25A22 TBC1D19 LRRIQ3 ARMCX3 PPARGC1B GALNT5 SP140 KCNH1 TFEB UBE2L5 PCDHA6 GPR68 FAM114A2 MCAM MORN2 PPCDC MTHFD1 KIDINS220 ABHD10 METAP2 AKT3
DNA2 CHST10 TEP1 TATDN3
